# CPC004 HA1E 6H-cycloheximide-10.0

Organism: Homo sapiens
Source: Enrichr library LINCS L1000 Chem Pert
Set type: genes differentially expressed after treatment with a drug or compound
Resource: https://clue.io/

Up-regulated or higher (165):
CDC14B, ATP2B3, DMAC2, APOE, FAM234B, RAB3GAP2, FOLH1, AGO2, ATG9A, AASS, H2BC4, CA4, BTN2A2, ESS2, EFHD1, MBOAT7, CCDC15, JUN, AMDHD2, AURKA, KLC2, GABRG2, CYP3A7, ABCA6, JPT2,
ABCA5, KLHDC8A, TIMP2, ARHGAP28, COMMD4, EI24, RMC1, HDAC6, UTP14A, ALOX12, ATP10D, FBLN1, SMNDC1, C11orf71, AP2S1, TSKU, BAHCC1, B4GALNT1, GPR22, HNF4G, CHORDC1, BTC, TAFAZZIN, ARG2, ATPAF2,
P4HA2, ALDH3A1, RGS2, PTMA, DLEC1, CLN8, INHBE, APLNR, NR1H2, TRAM2, SYK, PGM5, CSTF2T, WASHC3, CDK5R1, HOMER2, ANKRD17, GALNS, HNRNPA3, UBE2C, ANGPTL2, COL2A1, BHLHE40, GNAT1, CLDN7,
VAPB, CDK13, ASGR2, HBB, OGG1, UGCG, SEC23A, UBE2A, ODR4, UBQLN2, TMEM97, POLR1C, FUT6, ANP32A, DIPK2B, EHD1, CERS4, CCDC59, CRHR2, BAG4, CCND2, GP9, ESR1, APOC4, CTIF,
ABCA1, BAP1, OXSR1, TAF1A, ALDOC, CD3G, KIF5C, PHKB, DDX28, ALDH18A1, NOX4, IL16, DYRK1B, GYPA, AMACR, NCOA3, DCT, LSM14A, GINS2, FAM174C, EIF4EBP1, GGA2, GPR107, EED, BEX4,
FAM149B1, ALOX12B, AQP1, XBP1, PTPRF, FLAD1, HEMK1, CD33, GYS1, ITPR2, BID, BNIP3, ENPP1, RALA, PRCP, RAD50, NPR2, CCL18, C6orf62, ARMH3, RASA1, CIAO3, NPC1, ARID5B, ITCH,
ABCF2, GNL3L, ATP1A1, CD4, NFIB, DHRS7, ANAPC5, COMMD10, CALU, SPR, DKK3, BRCA2, AKR1B1, CD58, ADAMTS7

Down-regulated or lower (130):
- CTNNA1 (catenin alpha 1)
- CYP2C9 (cytochrome P450 family 2 subfamily C member 9)
- ATP8B2 (ATPase phospholipid transporting 8B2)
- ETHE1 (ETHE1 persulfide dioxygenase)
- AMOT (angiomotin)
- DBP (D-box binding PAR bZIP transcription factor)
- EGFR (epidermal growth factor receptor)
- TRPV6 (transient receptor potential cation channel subfamily V member 6)
- PPP1R12B (protein phosphatase 1 regulatory subunit 12B)
- LYRM1 (LYR motif containing 1)
- PRB1 (proline rich protein BstNI subfamily 1)
- CNPPD1 (cyclin Pas1/PHO80 domain containing 1)
- HDLBP (high density lipoprotein binding protein)
- DHRS2 (dehydrogenase/reductase 2)
- SMAD3 (SMAD family member 3)
- CAMK2B (calcium/calmodulin dependent protein kinase II beta)
- DOCK6 (dedicator of cytokinesis 6)
- HHEX (hematopoietically expressed homeobox)
- GPR161 (G protein-coupled receptor 161)
- NOSIP (nitric oxide synthase interacting protein)
- ADAM28 (ADAM metallopeptidase domain 28)
- RPL18 (ribosomal protein L18)
- MAPKAPK2 (MAPK activated protein kinase 2)
- REEP4 (receptor accessory protein 4)
- EPAS1 (endothelial PAS domain protein 1)
- COL8A1 (collagen type VIII alpha 1 chain)
- EZR (ezrin)
- HEG1 (heart development protein with EGF like domains 1)
- C5 (complement C5)
- ACAA1 (acetyl-CoA acyltransferase 1)
- DIO3 (iodothyronine deiodinase 3)
- ZSCAN18 (zinc finger and SCAN domain containing 18)
- COX5A (cytochrome c oxidase subunit 5A)
- ITGA2 (integrin subunit alpha 2)
- FLAD1 (flavin adenine dinucleotide synthetase 1)
- PUM2 (pumilio RNA binding family member 2)
- DYNC1LI2 (dynein cytoplasmic 1 light intermediate chain 2)
- CTSD (cathepsin D)
- GPER1 (G protein-coupled estrogen receptor 1)
- PAPPA2 (pappalysin 2)
- RFC2 (replication factor C subunit 2)
- PSMC6 (proteasome 26S subunit, ATPase 6)
- GGA1 (golgi associated, gamma adaptin ear containing, ARF binding protein 1)
- CLEC4A (C-type lectin domain family 4 member A)
- DPYD (dihydropyrimidine dehydrogenase)
- PAK6 (p21 (RAC1) activated kinase 6)
- ATG4B (autophagy related 4B cysteine peptidase)
- MNAT1 (MNAT1 component of CDK activating kinase)
- ADH5 (alcohol dehydrogenase 5 (class III), chi polypeptide)
- AHSA1 (activator of HSP90 ATPase activity 1)
- NUP133 (nucleoporin 133)
- GSDME (gasdermin E)
- CD8A (CD8 subunit alpha)
- HSP90AA1 (heat shock protein 90 alpha family class A member 1)
- ZSCAN2 (zinc finger and SCAN domain containing 2)
- CENPC (centromere protein C)
- GID8 (GID complex subunit 8 homolog)
- CXCR1 (C-X-C motif chemokine receptor 1)
- ZNHIT3 (zinc finger HIT-type containing 3)
- TGFB3 (transforming growth factor beta 3)
- GABRR2 (gamma-aminobutyric acid type A receptor subunit rho2)
- ADORA3 (adenosine A3 receptor)
- HSPH1 (heat shock protein family H (Hsp110) member 1)
- MMP1 (matrix metallopeptidase 1)
- FOXO4 (forkhead box O4)
- ZNHIT6 (zinc finger HIT-type containing 6)
- HOXD10 (homeobox D10)
- SPRED2 (sprouty related EVH1 domain containing 2)
- CRY2 (cryptochrome circadian regulator 2)
- EPS8L1 (EPS8 signaling adaptor L1)
- HAVCR1 (hepatitis A virus cellular receptor 1)
- HINT1 (histidine triad nucleotide binding protein 1)
- ADD3 (adducin 3)
- COPB2 (coat protein complex I subunit beta 2)
- ERAL1 (Era like 12S mitochondrial rRNA chaperone 1)
- ZNF783 (zinc finger protein 783)
- ZNF787 (zinc finger protein 787)
- MEST (mesoderm specific transcript)
- CAPN6 (calpain 6)
- DICER1 (dicer 1, ribonuclease III)
- HNRNPDL (heterogeneous nuclear ribonucleoprotein D like)
- ZSCAN12 (zinc finger and SCAN domain containing 12)
- CD86 (CD86 molecule)
- CASC3 (CASC3 exon junction complex subunit)
- GM2A (ganglioside GM2 activator)
- TIMM22 (translocase of inner mitochondrial membrane 22)
- RREB1 (ras responsive element binding protein 1)
- IGHM (immunoglobulin heavy constant mu)
- RAB3GAP1 (RAB3 GTPase activating protein catalytic subunit 1)
- BIRC2 (baculoviral IAP repeat containing 2)
- C11orf58 (chromosome 11 open reading frame 58)
- TSEN2 (tRNA splicing endonuclease subunit 2)
- EML3 (EMAP like 3)
- ADO (2-aminoethanethiol dioxygenase)
- HSD17B12 (hydroxysteroid 17-beta dehydrogenase 12)
- FBXL6 (F-box and leucine rich repeat protein 6)
- CRYBB1 (crystallin beta B1)
- ITFG1 (integrin alpha FG-GAP repeat containing 1)
- CYP2W1 (cytochrome P450 family 2 subfamily W member 1)
- DUSP26 (dual specificity phosphatase 26)
- PKLR (pyruvate kinase L/R)
- DPH5 (diphthamide biosynthesis 5)
- ANAPC5 (anaphase promoting complex subunit 5)
- HFE (homeostatic iron regulator)
- ALDH8A1 (aldehyde dehydrogenase 8 family member A1)
- TOP2A (DNA topoisomerase II alpha)
- DEXI (Dexi homolog)
- PIK3R3 (phosphoinositide-3-kinase regulatory subunit 3)
- MAPKBP1 (mitogen-activated protein kinase binding protein 1)
- C2orf68 (chromosome 2 open reading frame 68)
- DTNA (dystrobrevin alpha)
- EMC8 (ER membrane protein complex subunit 8)
- MELK (maternal embryonic leucine zipper kinase)
- CLEC4E (C-type lectin domain family 4 member E)
- TP53BP1 (tumor protein p53 binding protein 1)
- PSMB10 (proteasome 20S subunit beta 10)
- IGF2R (insulin like growth factor 2 receptor)
- PCLAF (PCNA clamp associated factor)
- ASPN (asporin)
- ZNF586 (zinc finger protein 586)
- RETREG2 (reticulophagy regulator family member 2)
- RNPS1 (RNA binding protein with serine rich domain 1)
- PVRIG (PVR related immunoglobulin domain containing)
- ZNHIT2 (zinc finger HIT-type containing 2)
- ETAA1 (ETAA1 activator of ATR kinase)
- ATP2A3 (ATPase sarcoplasmic/endoplasmic reticulum Ca2+ transporting 3)
- ZNF79 (zinc finger protein 79)
- DCAF16 (DDB1 and CUL4 associated factor 16)
- CRTC3 (CREB regulated transcription coactivator 3)
- DVL1 (dishevelled segment polarity protein 1)
